# CPC007 VCAP 6H-ncgc00183371-01-10.0

Organism: Homo sapiens
Source: Enrichr library LINCS L1000 Chem Pert
Set type: genes differentially expressed after treatment with a drug or compound
Resource: https://clue.io/

Up-regulated or higher (79):
- AASS (aminoadipate-semialdehyde synthase)
- SNHG32 (small nucleolar RNA host gene 32)
- GHR (growth hormone receptor)
- FBXO9 (F-box protein 9)
- BNIP3 (BCL2 interacting protein 3)
- CCDC59 (coiled-coil domain containing 59)
- FAM131B (family with sequence similarity 131 member B)
- FOXC2 (forkhead box C2)
- HSPH1 (heat shock protein family H (Hsp110) member 1)
- KATNA1 (katanin catalytic subunit A1)
- TCF12 (transcription factor 12)
- FAIM (Fas apoptotic inhibitory molecule)
- BTD (biotinidase)
- ANO10 (anoctamin 10)
- CDC14A (cell division cycle 14A)
- DNAJC6 (DnaJ heat shock protein family (Hsp40) member C6)
- AKAP8L (A-kinase anchoring protein 8 like)
- PTK2B (protein tyrosine kinase 2 beta)
- PTGDR (prostaglandin D2 receptor)
- GRN (granulin precursor)
- CILP (cartilage intermediate layer protein)
- C19orf53 (chromosome 19 open reading frame 53)
- DCAF11 (DDB1 and CUL4 associated factor 11)
- HNRNPA3 (heterogeneous nuclear ribonucleoprotein A3)
- APBA1 (amyloid beta precursor protein binding family A member 1)
- NTRK2 (neurotrophic receptor tyrosine kinase 2)
- SMC3 (structural maintenance of chromosomes 3)
- KCNMA1 (potassium calcium-activated channel subfamily M alpha 1)
- HSP90B1 (heat shock protein 90 beta family member 1)
- OAS1 (2'-5'-oligoadenylate synthetase 1)
- GRK6 (G protein-coupled receptor kinase 6)
- KLHL21 (kelch like family member 21)
- ITPR1 (inositol 1,4,5-trisphosphate receptor type 1)
- NR4A3 (nuclear receptor subfamily 4 group A member 3)
- ADH5 (alcohol dehydrogenase 5 (class III), chi polypeptide)
- TCP11L1 (t-complex 11 like 1)
- ST8SIA3 (ST8 alpha-N-acetyl-neuraminide alpha-2,8-sialyltransferase 3)
- OR10H2 (olfactory receptor family 10 subfamily H member 2)
- BSPRY (B-box and SPRY domain containing)
- PAX4 (paired box 4)
- IER3IP1 (immediate early response 3 interacting protein 1)
- RADX (RPA1 related single stranded DNA binding protein, X-linked)
- ZNF329 (zinc finger protein 329)
- ATP2A3 (ATPase sarcoplasmic/endoplasmic reticulum Ca2+ transporting 3)
- NPAS2 (neuronal PAS domain protein 2)
- LDB1 (LIM domain binding 1)
- PDE4A (phosphodiesterase 4A)
- HSPG2 (heparan sulfate proteoglycan 2)
- IGF1R (insulin like growth factor 1 receptor)
- ACTG1 (actin gamma 1)
- SIRT3 (sirtuin 3)
- EPS8L2 (EPS8 signaling adaptor L2)
- KDM4A (lysine demethylase 4A)
- ZNF586 (zinc finger protein 586)
- JUN (Jun proto-oncogene, AP-1 transcription factor subunit)
- FLJ42627 (uncharacterized LOC645644)
- CLEC16A (C-type lectin domain containing 16A)
- PTPN21 (protein tyrosine phosphatase non-receptor type 21)
- NOX4 (NADPH oxidase 4)
- HUNK (hormonally up-regulated Neu-associated kinase)
- CPD (carboxypeptidase D)
- ERAL1 (Era like 12S mitochondrial rRNA chaperone 1)
- DCLK1 (doublecortin like kinase 1)
- DICER1 (dicer 1, ribonuclease III)
- NPTN (neuroplastin)
- B9D2 (B9 domain containing 2)
- LILRB3 (leukocyte immunoglobulin like receptor B3)
- PTPRO (protein tyrosine phosphatase receptor type O)
- IFNA14 (interferon alpha 14)
- DFFB (DNA fragmentation factor subunit beta)
- PLCE1 (phospholipase C epsilon 1)
- NRP2 (neuropilin 2)
- NKAPD1 (NKAP domain containing 1)
- RAB2A (RAB2A, member RAS oncogene family)
- ACSL1 (acyl-CoA synthetase long chain family member 1)
- APC2 (APC regulator of Wnt signaling pathway 2)
- ZC3H7B (zinc finger CCCH-type containing 7B)
- AGPAT2 (1-acylglycerol-3-phosphate O-acyltransferase 2)
- NOTCH1 (notch receptor 1)

Down-regulated or lower (40):
BCAT1 DCTN1 BLK OXCT1 AKR1C1 HRK CD80 PTPRK HRH3 CHIC2 ATP6V0C API5 ATXN7L1 CIB2 SMNDC1 CAPRIN1 ASF1B LSR DSC3 LPGAT1 COPB2 DUSP7 PLCB3 DDX3X HADHB
AKT1 RBM6 ARHGAP25 KCND3 FASTKD2 CYB5B ASMT NPC1 CDK13 SBSPON H4C4 CALM1 KRT5 ASPN HNRNPH2
